Gene set: MGS1259 Murine heart hAT1E overexpr v WT GSE8771
Species: Mus musculus
Database: Enrichr library SysMyo Muscle Gene Sets
Study: GSE8771
Set type: genes differentially expressed in disease samples or models against controls
Resource: http://sys-myo.rhcloud.com/

Up-regulated or higher (199):
Ctsz, Ankrd1, Fam220a, Tmem184c, Zc3hav1l, Trim54, Golga4, Nipsnap3b, Anxa4, Eif2b3, Serpinb6b, Dhdds, Lgals3, Lnx1, Nppa, Hsp90ab1, Bag3, Nhp2, Casq1, Cryab, Cavin4, Cp, Park7, Rcan1, Bex1,
Bdh1, Trim16, Pacsin3, Rtn4, Myh10, S100a6, Ddrgk1, Selenom, Xbp1, Pdlim2, Frmd6, Pir, Ciao2b, Stab1, Tmbim1, Hpgd, Uchl1, Ppm1b, Igf1, Spart, Nqo1, Klf6, Cd68, Svep1, Acta1,
Ahnak2, Shisa4, Frzb, Tspo, Snx4, Rras2, Atp6v0e2, Bambi, Otulin, Abcc1, Pdgfrl, Pdcl3, Adgre1, Fstl1, Gpc6, Pfkp, Mybpc2, Ahsa2, Dcn, Fbln2, Sergef, Cast, Eif3h, Ctsl, Abat,
Cd302, Nppb, Hspb8, Alg1, Tmem176a, Tyrobp, Mvp, Dnajb4, Nrap, Nuak1, Kif5b, Clip1, Bgn, Apoe, P2rx5, Cfh, Phlda3, Calhm5, Otud1, P4ha1, Prxl2b, Cacna1g, Myot, Znhit6, Setd7,
Nsun2, Tgfbi, Creb3l2, Lamp1, Prelid2, Hbegf, Clu, Abca8a, Slmap, Emp2, Serpinb6a, Ccn5, Eif1a, Prkar1a, Gpx3, Lrp11, Pcolce, Anxa5, Itgb5, Tlr4, Plet1os, Adprhl1, Habp4, Nckap5, Zc2hc1a,
Lpar1, Pygb, Fat1, Ptpre, Rbp1, Lgals1, Arfgap3, Dpysl3, Prmt2, Tgfb3, Creld2, Efhd2, Slain2, LHFP, Vamp5, Apod, Ccn1, Enah, Prelp, Tgfb2, Cygb, Ccdc68, Scx, Ptgis, Sorl1,
Hspa1l, Cnksr1, Prkcd, Cdkl1, Pgrmc2, Hexa, Bicc1, Myh7, F2r, Slc35f5, Tmem176b, Lrrc2, Anxa7, Col8a1, Ackr3, Medag, Manf, Tox3, Cltb, Pdlim1, Ccn2, Zfp106, Psat1, Iah1, Gpx8,
Lrrcc1, Ccdc107, Uba5, Rrp12, Fxyd5, Pla2g4a, Gabarapl1, Comt, Pcolce2, P4hb, Jpt1, Gpm6b, Dync1h1, 2310022B05Rik, Il6st, Itgbl1, Spcs3, Ctps1, Nherf4, Fxyd6, Lars1, Fzd2, Tcta, Serping1
